# MI-773

Organism: Homo sapiens
Source: Enrichr library Proteomics Drug Atlas 2023
Set type: proteins whose abundance changes after treatment with a compound
Resource: https://www.nature.com/articles/s41587-022-01539-0

Up-regulated or higher (148):
ABAT, ABCB6, ABHD4, ADGRG1, AHNAK2, ALDH1A3, ANXA4, APOBEC3C, APOBEC3D, APOE, ARVCF, ASS1, ATF3, ATG4A, BANF1, BAX, BORCS7, BTBD3, CASP9, CCN2, CCND1, CDA, CDC42BPG, CDKN1A, CELSR3,
CMBL, CNTROB, CPPED1, CRIP2, CYP4F11, DDB2, DES, DGKA, EEF1A1, EFNB1, EIF6, EPM2AIP1, EPPK1, EPS8L2, EWSR1, F2, F5, FAS, FBF1, FBXL8, FBXO22, FDXR, FHL2, FIG4, FTH1,
FTL, FUCA1, GBE1, GDF15, GMIP, GPX1, GRAMD4, GSS, H1-0, HLA-B, HMOX1, HSPA4L, ICA1, ICAM5, IKBIP, INPP1, ISYNA1, ITPKC, KDM4B, LACC1, LAMB3, LAMC2, LRP10, LTBP3, MAPKBP1,
MDM2, MEGF8, MICALL1, MICALL2, MKNK2, MKRN1, MVP, NADSYN1, NIT1, NR1H2, NTPCR, PARD6G, PDCD4, PDLIM2, PGPEP1, PHLDB3, PKM, PLCD3, PLEC, PLEK, PML, POTEE, PPARD, PRX, PSTPIP2,
PTGES, PTPRE, PTPRU, RAD54L, RASAL1, RETSAT, RHOB, RHOD, RINL, RNASE4, RRM2B, SEPTIN5, SERPINB5, SERPINB8, SERPINE1, SESN2, SFN, SGSH, SHFL, SLC30A1, SLFN5, SNX11, SRP19, STARD10, SYTL1,
TAP1, TDG, TEP1, TFDP2, TIGAR, TMEM41B, TMEM63B, TMTC2, TNFRSF10B, TNFRSF10D, TNFRSF6B, TP53, TP53I3, TRIM3, TTYH3, UBTD2, UNC13C, VIM, VTN, XPC, YPEL5, ZMAT3, ZNF440

Down-regulated or lower (145):
- ANLN (anillin, actin binding protein)
- ARHGAP11A (Rho GTPase activating protein 11A)
- ARHGAP19 (Rho GTPase activating protein 19)
- ARHGEF39 (Rho guanine nucleotide exchange factor 39)
- ASPM (assembly factor for spindle microtubules)
- ATAD5 (ATPase family AAA domain containing 5)
- AURKB (aurora kinase B)
- BARD1 (BRCA1 associated RING domain 1)
- BIRC5 (baculoviral IAP repeat containing 5)
- BRCA1 (BRCA1 DNA repair associated)
- BRIP1 (BRCA1 interacting DNA helicase 1)
- BUB1 (BUB1 mitotic checkpoint serine/threonine kinase)
- BUB1B (BUB1 mitotic checkpoint serine/threonine kinase B)
- CASP8AP2 (caspase 8 associated protein 2)
- CCNA2 (cyclin A2)
- CCNB1 (cyclin B1)
- CCNB2 (cyclin B2)
- CCNE2 (cyclin E2)
- CDC20 (cell division cycle 20)
- CDC25B (cell division cycle 25B)
- CDC7 (cell division cycle 7)
- CDCA2 (cell division cycle associated 2)
- CDCA5 (cell division cycle associated 5)
- CDCA8 (cell division cycle associated 8)
- CDKN3 (cyclin dependent kinase inhibitor 3)
- CDT1 (chromatin licensing and DNA replication factor 1)
- CENPF (centromere protein F)
- CENPQ (centromere protein Q)
- CEP55 (centrosomal protein 55)
- CHAF1A (chromatin assembly factor 1 subunit A)
- CHAF1B (chromatin assembly factor 1 subunit B)
- CHEK1 (checkpoint kinase 1)
- CHRAC1 (chromatin accessibility complex subunit 1)
- CIT (citron rho-interacting serine/threonine kinase)
- CKAP2 (cytoskeleton associated protein 2)
- CKS2 (CDC28 protein kinase regulatory subunit 2)
- CLSPN (claspin)
- COA7 (cytochrome c oxidase assembly factor 7)
- DBF4 (DBF4-CDC7 kinase regulatory subunit)
- DEPDC1 (DEP domain containing 1)
- DEPDC1B (DEP domain containing 1B)
- DIAPH3 (diaphanous related formin 3)
- DIXDC1 (DIX domain containing 1)
- DLGAP5 (DLG associated protein 5)
- DNAH5 (dynein axonemal heavy chain 5)
- DOCK3 (dedicator of cytokinesis 3)
- DONSON (DNA replication fork stabilization factor DONSON)
- DTL (denticleless E3 ubiquitin protein ligase adapter)
- E2F8 (E2F transcription factor 8)
- ECT2 (epithelial cell transforming 2)
- EIF2B4 (eukaryotic translation initiation factor 2B subunit delta)
- ENDOG (endonuclease G)
- ESAM (endothelial cell adhesion molecule)
- ESCO2 (establishment of sister chromatid cohesion N-acetyltransferase 2)
- ESPL1 (extra spindle pole bodies like 1, separase)
- EXO1 (exonuclease 1)
- FBXO5 (F-box protein 5)
- GREB1 (growth regulating estrogen receptor binding 1)
- GTSE1 (G2 and S-phase expressed 1)
- H3C1 (H3 clustered histone 1)
- HELLS (helicase, lymphoid specific)
- HJURP (Holliday junction recognition protein)
- HMMR (hyaluronan mediated motility receptor)
- INCENP (inner centromere protein)
- KANK2 (KN motif and ankyrin repeat domains 2)
- KIF11 (kinesin family member 11)
- KIF18A (kinesin family member 18A)
- KIF18B (kinesin family member 18B)
- KIF20A (kinesin family member 20A)
- KIF20B (kinesin family member 20B)
- KIF22 (kinesin family member 22)
- KIF23 (kinesin family member 23)
- KIF2C (kinesin family member 2C)
- KIF4A (kinesin family member 4A)
- KIFC1 (kinesin family member C1)
- KMT5A (lysine methyltransferase 5A)
- KNL1 (kinetochore scaffold 1)
- KNSTRN (kinetochore localized astrin (SPAG5) binding protein)
- KPNA2 (karyopherin subunit alpha 2)
- MAD2L1 (mitotic arrest deficient 2 like 1)
- MASTL (microtubule associated serine/threonine kinase like)
- MBD4 (methyl-CpG binding domain 4, DNA glycosylase)
- MCM10 (minichromosome maintenance 10 replication initiation factor)
- MCM8 (minichromosome maintenance 8 homologous recombination repair factor)
- MCM9 (minichromosome maintenance 9 homologous recombination repair factor)
- MELK (maternal embryonic leucine zipper kinase)
- MIS18A (MIS18 kinetochore protein A)
- MIS18BP1 (MIS18 binding protein 1)
- MKI67 (marker of proliferation Ki-67)
- MTMR4 (myotubularin related protein 4)
- MYBL2 (MYB proto-oncogene like 2)
- NDC80 (NDC80 kinetochore complex component)
- NEIL3 (nei like DNA glycosylase 3)
- NET1 (neuroepithelial cell transforming 1)
- NUF2 (NUF2 component of NDC80 kinetochore complex)
- NUSAP1 (nucleolar and spindle associated protein 1)
- OBI1 (ORC ubiquitin ligase 1)
- ORC6 (origin recognition complex subunit 6)
- PBK (PDZ binding kinase)
- PCLAF (PCNA clamp associated factor)
- PEG10 (paternally expressed 10)
- PHF19 (PHD finger protein 19)
- PHF20 (PHD finger protein 20)
- PIMREG (PICALM interacting mitotic regulator)
- PKMYT1 (protein kinase, membrane associated tyrosine/threonine 1)
- PLK1 (polo like kinase 1)
- POLK (DNA polymerase kappa)
- PRC1 (protein regulator of cytokinesis 1)
- PRIM2 (DNA primase subunit 2)
- PRR11 (proline rich 11)
- RACGAP1 (Rac GTPase activating protein 1)
- RAD51 (RAD51 recombinase)
- RAD51AP1 (RAD51 associated protein 1)
- RAD54B (RAD54 homolog B)
- RBL1 (RB transcriptional corepressor like 1)
- RGS3 (regulator of G protein signaling 3)
- RRM2 (ribonucleotide reductase regulatory subunit M2)
- SACK1D (scaffolding CK1 anchoring protein D)
- SGO2 (shugoshin 2)
- SHCBP1 (SHC binding and spindle associated 1)
- SKA1 (spindle and kinetochore associated complex subunit 1)
- SKA2 (spindle and kinetochore associated complex subunit 2)
- SKA3 (spindle and kinetochore associated complex subunit 3)
- SLBP (stem-loop histone mRNA binding protein)
- SLF2 (SMC5/6 complex localization factor 2)
- SPAG5 (sperm associated antigen 5)
- SPDL1 (spindle apparatus coiled-coil protein 1)
- STIL (STIL centriolar assembly protein)
- SURF2 (surfeit 2)
- SUV39H1 (SUV39H1 histone lysine methyltransferase)
- TACC3 (transforming acidic coiled-coil containing protein 3)
- TIPIN (TIMELESS interacting protein)
- TK1 (thymidine kinase 1)
- TOP2A (DNA topoisomerase II alpha)
- TPX2 (TPX2 microtubule nucleation factor)
- TTK (TTK protein kinase)
- UBE2C (ubiquitin conjugating enzyme E2 C)
- UBE2S (ubiquitin conjugating enzyme E2 S)
- UBE2T (ubiquitin conjugating enzyme E2 T)
- UHRF1 (ubiquitin like with PHD and ring finger domains 1)
- USP37 (ubiquitin specific peptidase 37)
- WDR76 (WD repeat domain 76)
- WEE1 (WEE1 G2 checkpoint kinase)
- ZBED4 (zinc finger BED-type containing 4)
- ZWINT (ZW10 interacting kinetochore protein)
